Maintenance centromere cenp affect old, PMC6981222 (Table1)
Homo sapiens, Enrichr library Table Mining of CRISPR Studies

Study: PMC6981222
Set type: hits from tables of published CRISPR screens

Genes (30):
- POLD2 (DNA polymerase delta 2, accessory subunit)
- ACTL6B (actin like 6B)
- SMC1A (structural maintenance of chromosomes 1A)
- CHD8 (chromodomain helicase DNA binding protein 8)
- KMT5C (lysine methyltransferase 5C)
- POLR2B (RNA polymerase II subunit B)
- KAT2B (lysine acetyltransferase 2B)
- CENPW (centromere protein W)
- SYNE1 (spectrin repeat containing nuclear envelope protein 1)
- AURKB (aurora kinase B)
- EHMT2 (euchromatic histone lysine methyltransferase 2)
- NUP54 (nucleoporin 54)
- PADI2 (peptidyl arginine deiminase 2)
- NCOA1 (nuclear receptor coactivator 1)
- ARID4B (AT-rich interaction domain 4B)
- PMS2 (PMS1 homolog 2, mismatch repair system component)
- KEAP1 (kelch like ECH associated protein 1)
- SENP6 (SUMO specific peptidase 6)
- NACC2 (NACC family member 2)
- HDAC4 (histone deacetylase 4)
- H2AC1 (H2A clustered histone 1)
- CENPC (centromere protein C)
- MCM3 (minichromosome maintenance complex component 3)
- SETD2 (SET domain containing 2, histone lysine methyltransferase)
- CDK9 (cyclin dependent kinase 9)
- HLTF (helicase like transcription factor)
- UBE2A (ubiquitin conjugating enzyme E2 A)
- SMYD1 (SET and MYND domain containing 1)
- EZH2 (enhancer of zeste 2 polycomb repressive complex 2 subunit)
- CENPI (centromere protein I)
